Gene set: Regorafenib_NCI-H661
Species: Homo sapiens
Database: Harmonizome dataset Tahoe Therapeutics Tahoe 100M Perturbation Atlas
Description: Regorafenib perturbation in NCI-H661 cell line (Tahoe Therapeutics)
Set type: drug perturbation
Association: gene-drug perturbation associations by differential expression of gene following drug perturbation
Measurement: gene expression by RNA-seq

Increased expression (100):
- HNRNPA2B1 (heterogeneous nuclear ribonucleoprotein A2/B1)
- COL11A1 (collagen type XI alpha 1 chain)
- ZFAND3 (zinc finger AN1-type containing 3)
- TRIO (trio Rho guanine nucleotide exchange factor)
- KDM3A (lysine demethylase 3A)
- YWHAE (tyrosine 3-monooxygenase/tryptophan 5-monooxygenase activation protein epsilon)
- HSP90B1 (heat shock protein 90 beta family member 1)
- HNRNPDL (heterogeneous nuclear ribonucleoprotein D like)
- EEF1A1 (eukaryotic translation elongation factor 1 alpha 1)
- HSP90AA1 (heat shock protein 90 alpha family class A member 1)
- MKLN1 (muskelin 1)
- LUC7L3 (LUC7 like 3 pre-mRNA splicing factor)
- HNRNPA1 (heterogeneous nuclear ribonucleoprotein A1)
- COL3A1 (collagen type III alpha 1 chain)
- PTMA (prothymosin alpha)
- NIPBL (NIPBL cohesin loading factor)
- SLC2A3 (solute carrier family 2 member 3)
- FIP1L1 (factor interacting with PAPOLA and CPSF1)
- NUP58 (nucleoporin 58)
- HNRNPH3 (heterogeneous nuclear ribonucleoprotein H3)
- ANKRD11 (ankyrin repeat domain 11)
- MKI67 (marker of proliferation Ki-67)
- POLR2B (RNA polymerase II subunit B)
- WDR43 (WD repeat domain 43)
- BMPR2 (bone morphogenetic protein receptor type 2)
- ITGAV (integrin subunit alpha V)
- HNRNPH1 (heterogeneous nuclear ribonucleoprotein H1)
- ANXA1 (annexin A1)
- FOXG1 (forkhead box G1)
- FMNL2 (formin like 2)
- ILF3 (interleukin enhancer binding factor 3)
- UBA6 (ubiquitin like modifier activating enzyme 6)
- PRAG1 (PEAK1 related, kinase-activating pseudokinase 1)
- SPAG9 (sperm associated antigen 9)
- H1-4 (H1.4 linker histone, cluster member)
- SARNP (SAP domain containing ribonucleoprotein)
- HSP90AB1 (heat shock protein 90 alpha family class B member 1)
- PUM1 (pumilio RNA binding family member 1)
- PSME4 (proteasome activator subunit 4)
- OSBPL9 (oxysterol binding protein like 9)
- HNRNPU (heterogeneous nuclear ribonucleoprotein U)
- COPA (coat protein complex I subunit alpha)
- H2AZ2 (H2A.Z variant histone 2)
- DST (dystonin)
- FUBP1 (far upstream element binding protein 1)
- PARD3B (par-3 family cell polarity regulator beta)
- AKAP12 (A-kinase anchoring protein 12)
- PGAP1 (post-GPI attachment to proteins inositol deacylase 1)
- UACA (uveal autoantigen with coiled-coil domains and ankyrin repeats)
- RYBP (RING1 and YY1 binding protein)
- ZNF292 (zinc finger protein 292)
- RIMS2 (regulating synaptic membrane exocytosis 2)
- MB21D2 (Mab-21 domain containing 2)
- QKI (QKI, KH domain containing RNA binding)
- RPL21 (ribosomal protein L21)
- CLU (clusterin)
- EEF1G (eukaryotic translation elongation factor 1 gamma)
- BAZ2A (bromodomain adjacent to zinc finger domain 2A)
- SP3 (Sp3 transcription factor)
- COL5A2 (collagen type V alpha 2 chain)
- NPM1 (nucleophosmin 1)
- THOC2 (THO complex subunit 2)
- RO60 (Ro60, Y RNA binding protein)
- USP9X (ubiquitin specific peptidase 9 X-linked)
- SCAF4 (SR-related CTD associated factor 4)
- MYBL1 (MYB proto-oncogene like 1)
- ERBB4 (erb-b2 receptor tyrosine kinase 4)
- FNDC3B (fibronectin type III domain containing 3B)
- LDHA (lactate dehydrogenase A)
- STRN3 (striatin 3)
- SFPQ (splicing factor proline and glutamine rich)
- EIF4B (eukaryotic translation initiation factor 4B)
- RBM33 (RNA binding motif protein 33)
- UBR5 (ubiquitin protein ligase E3 component n-recognin 5)
- PNN (pinin, desmosome associated protein)
- RSL1D1 (ribosomal L1 domain containing 1)
- OSBPL10 (oxysterol binding protein like 10)
- XPO4 (exportin 4)
- ATRX (ATRX chromatin remodeler)
- ZNF451 (zinc finger protein 451)
- EMP1 (epithelial membrane protein 1)
- EIF3E (eukaryotic translation initiation factor 3 subunit E)
- CYTH3 (cytohesin 3)
- MCM3 (minichromosome maintenance complex component 3)
- RALGAPA2 (Ral GTPase activating protein catalytic subunit alpha 2)
- FYTTD1 (forty-two-three domain containing 1)
- RBM39 (RNA binding motif protein 39)
- THBS1 (thrombospondin 1)
- KMT2E (lysine methyltransferase 2E (inactive))
- EPB41L3 (erythrocyte membrane protein band 4.1 like 3)
- PGPEP1L (pyroglutamyl-peptidase I like)
- HBS1L (HBS1 like translational GTPase)
- HNRNPR (heterogeneous nuclear ribonucleoprotein R)
- TAF1 (TATA-box binding protein associated factor 1)
- SYNCRIP (synaptotagmin binding cytoplasmic RNA interacting protein)
- USP53 (ubiquitin specific peptidase 53)
- ROCK1 (Rho associated coiled-coil containing protein kinase 1)
- CCDC88A (coiled-coil and HOOK domain protein 88A)
- DSCAM (DS cell adhesion molecule)
- MDN1 (midasin AAA ATPase 1)

Decreased expression (100):
- IMMP2L (inner mitochondrial membrane peptidase subunit 2)
- FOXP2 (forkhead box P2)
- VIM (vimentin)
- TOP2A (DNA topoisomerase II alpha)
- PABPC1 (poly(A) binding protein cytoplasmic 1)
- RALGAPA1 (Ral GTPase activating protein catalytic subunit alpha 1)
- HSPA5 (heat shock protein family A (Hsp70) member 5)
- RPS6 (ribosomal protein S6)
- CADM2 (cell adhesion molecule 2)
- PCLO (piccolo presynaptic cytomatrix protein)
- FN1 (fibronectin 1)
- SYT1 (synaptotagmin 1)
- SEMA3C (semaphorin 3C)
- GAPDH (glyceraldehyde-3-phosphate dehydrogenase)
- FTL (ferritin light chain)
- TXNRD1 (thioredoxin reductase 1)
- TENM3 (teneurin transmembrane protein 3)
- ACTG1 (actin gamma 1)
- RPL35A (ribosomal protein L35a)
- ENO1 (enolase 1)
- ARL6IP1 (ARL6 interacting reticulophagy regulator 1)
- PDE4D (phosphodiesterase 4D)
- TPT1 (tumor protein, translationally-controlled 1)
- YWHAZ (tyrosine 3-monooxygenase/tryptophan 5-monooxygenase activation protein zeta)
- TPX2 (TPX2 microtubule nucleation factor)
- NR2F1 (nuclear receptor subfamily 2 group F member 1)
- POTEF (POTE ankyrin domain family member F)
- BACH2 (BACH transcriptional regulator 2)
- KPNB1 (karyopherin subunit beta 1)
- SLC25A5 (solute carrier family 25 member 5)
- BBX (BBX high mobility group box domain containing)
- RPS16 (ribosomal protein S16)
- ARID4B (AT-rich interaction domain 4B)
- CDH10 (cadherin 10)
- TMSB10 (thymosin beta 10)
- AHNAK (AHNAK nucleoprotein)
- ARHGAP24 (Rho GTPase activating protein 24)
- ECT2 (epithelial cell transforming 2)
- ADNP (activity dependent neuroprotector homeobox)
- BPTF (bromodomain PHD finger transcription factor)
- COTL1 (coactosin like F-actin binding protein 1)
- RPL23 (ribosomal protein L23)
- RPLP1 (ribosomal protein lateral stalk subunit P1)
- PGK1 (phosphoglycerate kinase 1)
- MRPS6 (mitochondrial ribosomal protein S6)
- RTN4 (reticulon 4)
- MARCKS (myristoylated alanine rich protein kinase C substrate)
- CCT6A (chaperonin containing TCP1 subunit 6A)
- GRB2 (growth factor receptor bound protein 2)
- SOX5 (SRY-box transcription factor 5)
- PPP1R12A (protein phosphatase 1 regulatory subunit 12A)
- SF3B2 (splicing factor 3b subunit 2)
- ZBTB20 (zinc finger and BTB domain containing 20)
- RSF1 (remodeling and spacing factor 1)
- WSB1 (WD repeat and SOCS box containing 1)
- ANKRD12 (ankyrin repeat domain 12)
- FAM177A1 (family with sequence similarity 177 member A1)
- SNX6 (sorting nexin 6)
- EIF3H (eukaryotic translation initiation factor 3 subunit H)
- TUBA1B (tubulin alpha 1b)
- PTPN14 (protein tyrosine phosphatase non-receptor type 14)
- MBD5 (methyl-CpG binding domain protein 5)
- FIGN (fidgetin, microtubule severing factor)
- RACK1 (receptor for activated C kinase 1)
- IGF2BP3 (insulin like growth factor 2 mRNA binding protein 3)
- RPS19 (ribosomal protein S19)
- SEMA3A (semaphorin 3A)
- MRPS30 (mitochondrial ribosomal protein S30)
- ZSWIM6 (zinc finger SWIM-type containing 6)
- MAP1B (microtubule associated protein 1B)
- CAP1 (cyclase associated actin cytoskeleton regulatory protein 1)
- TOMM20 (translocase of outer mitochondrial membrane 20)
- PPP4R2 (protein phosphatase 4 regulatory subunit 2)
- CRISPLD1 (cysteine rich secretory protein LCCL domain containing 1)
- TCF12 (transcription factor 12)
- RAB7A (RAB7A, member RAS oncogene family)
- USP1 (ubiquitin specific peptidase 1)
- ARHGAP12 (Rho GTPase activating protein 12)
- CAPZA1 (capping actin protein of muscle Z-line subunit alpha 1)
- RBBP4 (RB binding protein 4, chromatin remodeling factor)
- AK1 (adenylate kinase 1)
- PLEKHA5 (pleckstrin homology domain containing A5)
- WDR45B (WD repeat domain 45B)
- HMGA1 (high mobility group AT-hook 1)
- SIK2 (salt inducible kinase 2)
- TSC22D1 (TSC22 domain family member 1)
- G2E3 (G2/M-phase specific E3 ubiquitin protein ligase)
- GPC3 (glypican 3)
- SKIC3 (SKI3 subunit of superkiller complex)
- LATS2 (large tumor suppressor kinase 2)
- RPL30 (ribosomal protein L30)
- DDAH1 (dimethylarginine dimethylaminohydrolase 1)
- ZNF644 (zinc finger protein 644)
- LOC102724023 (glutamine amidotransferase class 1 domain containing 3B)
- HNRNPC (heterogeneous nuclear ribonucleoprotein C)
- RNF13 (ring finger protein 13)
- DPYD (dihydropyrimidine dehydrogenase)
- ZC3HAV1 (zinc finger CCCH-type containing, antiviral 1)
- IGF2BP1 (insulin like growth factor 2 mRNA binding protein 1)
- PALM2AKAP2 (PALM2 and AKAP2 fusion)
